Rutin (trihydrate)_SW 1271
Homo sapiens, Harmonizome dataset Tahoe Therapeutics Tahoe 100M Perturbation Atlas

Rutin (trihydrate) perturbation in SW 1271 cell line (Tahoe Therapeutics)

Set type: drug perturbation
Association: gene-drug perturbation associations by differential expression of gene following drug perturbation
Measurement: gene expression by RNA-seq

Increased expression (100):
PABPC1, EEF2, HSP90AB1, WAC, CEP250, MYH9, DSCAM, GOLGA4, BIRC3, PALM2AKAP2, MSN, MACF1, GOLGB1, NAMPT, HSP90B1, ZNF292, HNRNPA2B1, SLC2A3, HNRNPU, CTNNB1, CXCL8, SPAG9, DYNC1H1, TRA2A, NPM1,
EIF4G2, FMNL2, TPM3, SPTBN1, ITGB1, UACA, FLNA, WDR43, CCNL1, HNRNPA1, GPRC5A, TXNRD1, APLP2, COPB1, PCBP2, YAP1, ANKRD11, SPTAN1, HUWE1, ATP13A3, NBAS, RBM33, CALR, SREK1, NAP1L1,
PPP1R12A, HSPA8, CHD1, CRIM1, THSD4, ERRFI1, EIF1, HILPDA, GIGYF2, SET, HIVEP2, SF3B1, YME1L1, PRPF8, ARRDC3, WNK1, PTPN1, NDEL1, VPS13A, NUP58, NOP58, CALU, RSRC2, RAD23B, PER1,
XPO1, ECPAS, LRRFIP2, TMEM39A, MRE11, VIM, APBB2, PDGFA, HOOK2, IARS1, SAMD4A, EPB41L2, HSP90AA1, NCKAP1, TXNIP, RBM5, NUMA1, RPL19, RNF145, MCL1, DERA, XRN2, HNRNPM, SOD2, EIF4B

Decreased expression (100):
GAPDH, TPT1, TMSB10, HMGA2, PLOD2, IER3, POTEF, AHNAK, DPYD, SERPINE2, RPLP1, ANXA2, DEK, MT2A, PNRC1, ZBTB20, NT5E, IGF2, FMN1, VCL, SPOCK1, PURA, SLC38A2, SH3KBP1, TM4SF1,
PMEPA1, MARCKS, PRR16, DDX5, MTHFD1L, ANGPTL4, RPL35A, PRKCA, BCAR3, SVIL, GPC6, ERC2, ANO6, CD55, H3-3B, ZNF609, LARP1, S100A10, RPS19, NSMCE2, NUCKS1, COL5A1, YBX3, PCED1B, BBX,
ZMYND8, AOPEP, SEMA3A, UBE2H, NCAPD2, COMMD10, IFIT2, EFNA5, ACTG1, GNAQ, MKI67, HLA-B, NF1, RIGI, TIMP1, BTG1, RSF1, NFE2L2, PRH1, NRG1, PARP4, ZNF83, MT1X, ATF7IP, SDC4,
CCND1, ERO1A, SLC25A37, IGF2BP2, ZFAND3, CBL, NLK, STXBP5, SBF2, SEMA3C, CCNH, SERPINE1, PAFAH1B1, RABGEF1, ASTN2, MAP3K2, YY1, JAK1, NBEA, FUS, BMERB1, DGKE, TAOK1, BTBD7, RPL34
